Organism: Homo sapiens
Source: Harmonizome dataset Tahoe Therapeutics Tahoe 100M Perturbation Atlas
Set type: drug perturbation
Association: gene-drug perturbation associations by differential expression of gene following drug perturbation
Measurement: gene expression by RNA-seq

Increased expression (100):
ITPR2, TNS3, WWOX, AXIN2, CDKAL1, KIZ, CDH13, DSPP, ZNRF3, ROBO1, BCAS3, SOX5, LRBA, PHYHIPL, SERINC5, PCBP2, ZBTB20, APBB2, HS3ST5, PCLO, PDE4D, CNTNAP2, ARID5B, SMOC2, RASSF6,
TNFRSF19, LPP, MYCBP2, MAN2A1, JMJD1C, RAD51B, SMYD3, PCDH9, PTEN, MBNL2, RNF213, TBC1D5, STK38L, ZNF292, PCCA, EEF1A1, EXOC4, KDM6A, ARID1B, TBC1D23, NKD1, CLASP2, KREMEN1, CMIP, RBM39,
BMP5, SEMA3A, LRP6, ANK2, RBM33, LRMDA, PRELID2, ERC1, NCOA1, OGA, HUWE1, EPS8, TCF12, UBR5, GRIN2B, SH3BGRL2, FRAS1, NR6A1, PLPP3, CTNND1, C2CD5, KMT2C, DACH1, CEP112, EPB41,
RBM26, CBX5, MAP4K5, HNRNPA1, METTL15, MBOAT2, ANK3, ARL15, FNIP1, LMCD1, OGT, USP47, ADAM10, AARS1, TNRC6B, PHF21A, SBF2, RABGAP1, SREK1, BICC1, CDK8, MYH9, MED13L, MBD5, PTPN14

Decreased expression (100):
GAPDH, TMSB10, NAV2, RPS6, DCBLD2, SLC2A3, HSP90AA1, TPT1, KRT18, AKAP12, PTMA, RPL35A, SERPINE1, ACTG1, MGAT5, PDGFA, EGR1, KRT8, PTPRN2, RPLP1, CCND1, RPS19, ITGA6, RPL23, RPS3,
RPS8, ENO1, RPL12, MT2A, VIM, RPL26, HSP90B1, PGK1, RPS24, ACTN4, EZR, EMP1, S100A10, PKM, EIF1, ANXA2, DUSP6, RPL19, RPLP2, SLC38A1, RPS12, RACK1, ESYT2, MAML2, RPS27A,
HSPD1, SPRED2, RPS25, RPS13, RPL37A, HMGA1, LOC102724023, INTS6, RPL36A, RPL31, EFNB2, RPL37, SLC2A1, FYN, ASAP2, FTL, TAF1D, ERRFI1, NDRG1, FRMD5, LMO7, S100A6, SH3D19, PFN1, PRAG1,
HDAC4, HSP90AB1, RPL7A, EEPD1, RPL11, RPS21, RPS16, ETV5, BACE2, ANO1, SVIL, RPL27A, RPL32, ASPH, ACTN1, KLF5, TMEM163, RPL5, FLNB, LIMS1, RPS23, TPM4, NTSR1, RPS5, RPL28

Gene list: Trametinib (DMSO_SW480
Trametinib (DMSO perturbation in SW480 cell line (Tahoe Therapeutics)
